Experiment: TWIST1 OE MOUSE GSE50002 CREEDSID GENE 1071 DOWN
Species: Mus musculus (genes given as human orthologs)
Database: ChEA3 benchmark signatures
Content: genes that go down after a single transcription factor is knocked out, knocked down or overexpressed (GEO study)

Genes (217):
ACSL3, ALDOC, ANP32E, AP1S3, APAF1, ARHGAP11A, ATAD2, ATAD5, B9D1, BLM, BNIP3, BOD1, BRCA1, BRCA2, BUB1, CAV2, CCDC18, CCNB1, CCNE2, CCNYL1, CDC25B, CDC45, CDC7, CDCA2, CDCA3,
CDCA5, CDCA8, CDKL5, CDKN3, CDT1, CENPE, CENPF, CENPH, CENPI, CENPK, CENPP, CENPW, CEP192, CEP55, CHEK1, CHEK2, CIART, CITED1, CLYBL, CPS1, CYP51A1, DARS2, DDIAS, DEPDC1, DHFR,
DHRS7, DLGAP5, DNA2, DNAJC22, DSCC1, DTL, EDA2R, EFNA3, ERO1A, ESCO2, ESPL1, ETV4, ETV5, EXO1, FAM162A, FANCA, FANCB, FANCI, FANCL, FANCM, FBL, FBXO48, FBXO5, FDPS, FIGNL1,
GBE1, GEMIN6, GEN1, GINS1, GINS2, GSTM5, GTF2E2, H2AC4, HAT1, HAUS6, HELLS, HMGB2, HMGCS1, HMMR, IDI1, IFT80, IL33, INCENP, INPP5J, INSIG1, IPO11, KBTBD4, KCNE3, KIF11, KIF14,
KIF15, KIF18A, KIF20B, KIF2C, KNL1, KNTC1, LARS1, LONRF3, LSM3, LSM5, LSS, MAPRE2, MCM3, MELK, MIR19A, MIS18BP1, MMGT1, MMS22L, MND1, MRPS27, MSMO1, MTFR2, MTHFD1L, NADK2, NCAPG,
NCAPG2, NEK2, NR1H5P, NUF2, NUP107, NUP43, NUSAP1, ORC1, ORMDL1, PABIR2, PBK, PDK1, PDK3, PDSS1, PFKP, PGAP1, PGM2, PIMREG, PJVK, PLK4, PLOD2, PMF1, PNMA3, POLA1, POLE,
POLE2, POLQ, POLR2D, POLR3G, PRIM1, PTCD3, RAD51, RAD51AP1, RAD51B, RAD51C, RAD54L, RBBP8, RFC3, RNASEH2B, RNF121, RNF125, RNY1, RPA3, RTTN, RUNDC3B, SCARNA8, SCYL3, SGO1, SGO2, SHCBP1,
SKA3, SKP2, SLF1, SMC2, SNORA16A, SNORA19, SNORA21, SNORA2B, SNORA2C, SNORA69, SNORD118, SNORD35A, SNORD53, SNORD58B, SNORD96A, SNX7, SPAG5, SPC25, SPIDR, SQLE, SRSF7, STEAP1, STIL, SULT1E1, TACC3,
TBC1D7, TDG, TEX30, TIPIN, TMED9, TMEM100, TMEM54, TMEM71, TMEM97, TRIM59, TRIP13, TRMT13, TSTD3P, UMPS, WDR76, ZCWPW1, ZFYVE9
